Organism: Homo sapiens
Source: Harmonizome dataset CMAP Signatures of Differentially Expressed Genes for Small Molecules
Set type: small molecule perturbation
Association: gene-small molecule associations by differential expression of gene following small molecule perturbation
Measurement: gene expression by microarray

Increased expression (99):
- ABHD4 (abhydrolase domain containing 4, N-acyl phospholipase B)
- AKR1C1 (aldo-keto reductase family 1 member C1)
- AKR1C2 (aldo-keto reductase family 1 member C2)
- AKR1C3 (aldo-keto reductase family 1 member C3)
- ALOX12P2 (arachidonate 12-lipoxygenase pseudogene 2)
- ARHGEF2 (Rho/Rac guanine nucleotide exchange factor 2)
- ASF1A (anti-silencing function 1A histone chaperone)
- ASNS (asparagine synthetase (glutamine-hydrolyzing))
- ASTN2 (astrotactin 2)
- ATF3 (activating transcription factor 3)
- BANP (BTG3 associated nuclear protein)
- BLVRA (biliverdin reductase A)
- BRF2 (BRF2 general transcription factor IIIB subunit)
- CBR3 (carbonyl reductase 3)
- CDKN1A (cyclin dependent kinase inhibitor 1A)
- CEBPB (CCAAT enhancer binding protein beta)
- CHAC1 (ChaC glutathione specific gamma-glutamylcyclotransferase 1)
- CREM (cAMP responsive element modulator)
- CYB5R1 (cytochrome b5 reductase 1)
- CYP4F11 (cytochrome P450 family 4 subfamily F member 11)
- DDIT3 (DNA damage inducible transcript 3)
- DDIT4 (DNA damage inducible transcript 4)
- DIP2C (DIP2 acetate--CoA ligase C (putative))
- DNAJB1 (DnaJ heat shock protein family (Hsp40) member B1)
- DNAJB4 (DnaJ heat shock protein family (Hsp40) member B4)
- DUSP13B (dual specificity phosphatase 13B)
- FAS (Fas cell surface death receptor)
- FOSL1 (FOS like 1, AP-1 transcription factor subunit)
- FTH1 (ferritin heavy chain 1)
- FYN (FYN proto-oncogene, Src family tyrosine kinase)
- GAB2 (GRB2 associated binding protein 2)
- GABARAPL1 (GABA type A receptor associated protein like 1)
- GADD45A (growth arrest and DNA damage inducible alpha)
- GCLC (glutamate-cysteine ligase catalytic subunit)
- GCLM (glutamate-cysteine ligase modifier subunit)
- GID4 (GID complex subunit 4 homolog)
- GPATCH3 (G-patch domain containing 3)
- GRB10 (growth factor receptor bound protein 10)
- HEG1 (heart development protein with EGF like domains 1)
- HMOX1 (heme oxygenase 1)
- HSPA13 (heat shock protein family A (Hsp70) member 13)
- HSPA1A (heat shock protein family A (Hsp70) member 1A)
- HSPA4L (heat shock protein family A (Hsp70) member 4 like)
- HSPA6 (heat shock protein family A (Hsp70) member 6)
- HSPH1 (heat shock protein family H (Hsp110) member 1)
- IFRD1 (interferon related developmental regulator 1)
- IL15RA (interleukin 15 receptor subunit alpha)
- IL1R1 (interleukin 1 receptor type 1)
- ITM2C (integral membrane protein 2C)
- KDM6A (lysine demethylase 6A)
- LARP6 (La ribonucleoprotein 6, translational regulator)
- LRIF1 (ligand dependent nuclear receptor interacting factor 1)
- MAFF (MAF bZIP transcription factor F)
- MAFG (MAF bZIP transcription factor G)
- MAP1B (microtubule associated protein 1B)
- MAPK8IP3 (mitogen-activated protein kinase 8 interacting protein 3)
- MDM2 (MDM2 proto-oncogene)
- ME1 (malic enzyme 1)
- MIR22HG (MIR22 host gene)
- MMP19 (matrix metallopeptidase 19)
- MTNAP1 (mitochondrial nucleoid associated protein 1)
- N4BP2L2 (NEDD4 binding protein 2 like 2)
- NDRG1 (N-myc downstream regulated 1)
- NFIL3 (nuclear factor, interleukin 3 regulated)
- NIBAN1 (niban apoptosis regulator 1)
- NUPR1 (nuclear protein 1, transcriptional regulator)
- OSGIN1 (oxidative stress induced growth inhibitor 1)
- PCNX2 (pecanex 2)
- PCYT1A (phosphate cytidylyltransferase 1A, choline)
- PELO (pelota mRNA surveillance and ribosome rescue factor)
- PIM1 (Pim-1 proto-oncogene, serine/threonine kinase)
- PMAIP1 (phorbol-12-myristate-13-acetate-induced protein 1)
- PPP1R15A (protein phosphatase 1 regulatory subunit 15A)
- RETREG1 (reticulophagy regulator 1)
- RIT1 (Ras like without CAAX 1)
- RNF19B (ring finger protein 19B)
- SEC14L1 (SEC14 like lipid binding 1)
- SENP6 (SUMO specific peptidase 6)
- SH2B3 (SH2B adaptor protein 3)
- SLC1A4 (solute carrier family 1 member 4)
- SLC48A1 (solute carrier family 48 member 1)
- SLC7A11 (solute carrier family 7 member 11)
- SNAPC2 (small nuclear RNA activating complex polypeptide 2)
- SQSTM1 (sequestosome 1)
- STX16 (syntaxin 16)
- STYK1 (STY kinase 1)
- TES (testin LIM domain protein)
- TNFRSF10B (TNF receptor superfamily member 10b)
- TRIB3 (tribbles pseudokinase 3)
- TUBA4A (tubulin alpha 4a)
- TXNRD1 (thioredoxin reductase 1)
- ULBP2 (UL16 binding protein 2)
- UNKL (unk like zinc finger)
- VEGFA (vascular endothelial growth factor A)
- VLDLR (very low density lipoprotein receptor)
- ZFAND5 (zinc finger AN1-type containing 5)
- ZNF350 (zinc finger protein 350)
- ZNF442 (zinc finger protein 442)
- ZNF571 (zinc finger protein 571)

Decreased expression (98):
- ABCC6 (ATP binding cassette subfamily C member 6)
- ACKR3 (atypical chemokine receptor 3)
- ADCY6 (adenylate cyclase 6)
- ARHGAP11A (Rho GTPase activating protein 11A)
- ARID5B (AT-rich interaction domain 5B)
- ARMCX1 (armadillo repeat containing X-linked 1)
- AXIN1 (axin 1)
- BACE1 (beta-secretase 1)
- BAMBI (BMP and activin membrane bound inhibitor)
- BRINP3 (BMP/retinoic acid inducible neural specific 3)
- CBFA2T3 (CBFA2/RUNX1 partner transcriptional co-repressor 3)
- CCNE2 (cyclin E2)
- CENPB (centromere protein B)
- CEP72 (centrosomal protein 72)
- CILK1 (ciliogenesis associated kinase 1)
- CISH (cytokine inducible SH2 containing protein)
- CLUHP3 (CLUH pseudogene 3)
- CTDSP1 (CTD small phosphatase 1)
- DKK1 (dickkopf Wnt signaling pathway inhibitor 1)
- E2F8 (E2F transcription factor 8)
- EFNA1 (ephrin A1)
- EPHA4 (EPH receptor A4)
- ERCC6L (ERCC excision repair 6 like DNA helicase)
- ERF (ETS2 repressor factor)
- ESRP2 (epithelial splicing regulatory protein 2)
- FEN1 (flap structure-specific endonuclease 1)
- FOXRED2 (FAD dependent oxidoreductase domain containing 2)
- FUZ (fuzzy planar cell polarity protein)
- GJA1 (gap junction protein alpha 1)
- GLCE (glucuronic acid epimerase)
- H1-3 (H1.3 linker histone, cluster member)
- HILPDA (hypoxia inducible lipid droplet associated)
- HOXC11 (homeobox C11)
- HOXC13 (homeobox C13)
- IFNGR2 (interferon gamma receptor 2)
- JUNB (JunB proto-oncogene, AP-1 transcription factor subunit)
- KAT2A (lysine acetyltransferase 2A)
- KCNN4 (potassium calcium-activated channel subfamily N member 4)
- KIF20A (kinesin family member 20A)
- KIFC1 (kinesin family member C1)
- LINC00115 (long independently transcribed non-coding RNA 115)
- LMBR1L (limb development membrane protein 1 like)
- LOC202181
- LRIG1 (leucine rich repeats and immunoglobulin like domains 1)
- LSM2 (LSM2 homolog, U6 small nuclear RNA and mRNA degradation associated)
- MAFB (MAF bZIP transcription factor B)
- MANBA (mannosidase beta)
- MCM10 (minichromosome maintenance 10 replication initiation factor)
- MRNIP (MRN complex interacting protein)
- MXD3 (MAX dimerization protein 3)
- NBEAL2 (neurobeachin like 2)
- NCAPH (non-SMC condensin I complex subunit H)
- NINL (ninein like)
- NPY1R (neuropeptide Y receptor Y1)
- NR2F2 (nuclear receptor subfamily 2 group F member 2)
- P2RY2 (purinergic receptor P2Y2)
- PARP16 (poly(ADP-ribose) polymerase family member 16)
- PCP4 (Purkinje cell protein 4)
- PHLPP1 (PH domain and leucine rich repeat protein phosphatase 1)
- PIM2 (Pim-2 proto-oncogene, serine/threonine kinase)
- PKIA (cAMP-dependent protein kinase inhibitor alpha)
- PPP1R13L (protein phosphatase 1 regulatory subunit 13 like)
- PRKCD (protein kinase C delta)
- PRR15L (proline rich 15 like)
- PSRC1 (proline and serine rich coiled-coil 1)
- RAPGEFL1 (Rap guanine nucleotide exchange factor like 1)
- RGS16 (regulator of G protein signaling 16)
- RGS19 (regulator of G protein signaling 19)
- RIOX1 (ribosomal oxygenase 1)
- RPRM (reprimo, TP53 dependent G2 arrest mediator homolog)
- SEMA4C (semaphorin 4C)
- SHPK (sedoheptulokinase)
- SLC12A9 (solute carrier family 12 member 9)
- SLC2A10 (solute carrier family 2 member 10)
- SLC38A12 (solute carrier family 38 member 12)
- SLC6A14 (solute carrier family 6 member 14)
- SPIDR (scaffold protein involved in DNA repair)
- STARD13 (StAR related lipid transfer domain containing 13)
- STEEP1 (STING1 ER exit protein 1)
- STIMATE (STIM activating enhancer)
- SULT2B1 (sulfotransferase family 2B member 1)
- SYTL2 (synaptotagmin like 2)
- TMEM184B (transmembrane protein 184B)
- TPBG (trophoblast glycoprotein)
- TRIP10 (thyroid hormone receptor interactor 10)
- TROAP (trophinin associated protein)
- TSSC4 (tumor suppressing subtransferable candidate 4)
- TUT1 (terminal uridylyl transferase 1, U6 snRNA-specific)
- VASH2 (vasohibin 2)
- VAV3 (vav guanine nucleotide exchange factor 3)
- VPS33A (VPS33A core subunit of CORVET and HOPS complexes)
- VWA1 (von Willebrand factor A domain containing 1)
- WDCP (WD repeat and coiled coil containing)
- XRCC3 (X-ray repair cross complementing 3)
- ZNF512B (zinc finger protein 512B)
- ZNF675 (zinc finger protein 675)
- ZNF692 (zinc finger protein 692)
- ZNF768 (zinc finger protein 768)

Gene set: 15-delta prostaglandin J2-6948
